# LDHC

Organism: Homo sapiens
Source: Harmonizome dataset LINCS L1000 CMAP CRISPR Knockout Consensus Signatures
Set type: gene perturbation
Association: gene-gene associations by differential expression of gene A following perturbation of gene B
Measurement: gene expression by L1000 assay

lactate dehydrogenase C. Lactate dehydrogenase C catalyzes the conversion of L-lactate and NAD to pyruvate and NADH in the final step of anaerobic glycolysis. LDHC is testis-specific and belongs to the lactate dehydrogenase family. Two transcript variants have been detected which differ in the 5' untranslated region. [provided by RefSeq, Jul 2008] (NCBI Entrez Gene Database, 3948)

Increased expression (250):
C2CD5, SERPINF1, AHR, PROM1, ANXA10, GAS1, ACKR3, STOM, KYNU, CYP1B1, CHRDL1, MFAP5, SNX10, DPYD, TFPI, DCN, NPY1R, MGP, PEG3, PRKAR2B, MS4A4A, RARRES1, RPS4Y1, CD36, COPS7A,
CTSH, AQP1, TGM2, WDR47, KRT7, MCOLN1, HIPK1, LPCAT1, ASPN, GLUL, KCNJ15, LDB2, CD59, PIN1, TNC, ARL6IP1, IGF1, SRPX, ACAA1, UFM1, FKBP1B, CDK19, VCAN, QKI, SMARCA2,
DRAM1, CALHM2, CFH, USP32P2, ENO2, RAI14, C1R, APOL1, RAPGEF2, IL1RN, CCL8, LYVE1, CFI, RNPS1, ADGRF5, ISCU, COL5A1, R3HDM2, DUSP22, MS4A6A, FBN1, BMI1, PTHLH, C1QTNF3, SLC6A14,
CD163, C3, CMAHP, PLSCR4, EPAS1, TSPAN13, ADH1B, TSPYL5, MX2, JAG2, NELL1, PLOD2, ATP1A1, CD58, SFRP4, AMD1, CPVL, NEK7, AK4, PPIC, CSDE1, CD300A, GATA3, C1S, OCRL,
PLD3, SELL, S100A8, EFEMP1, CD93, LY86, LXN, TBC1D9, TRIB2, PLXNC1, ALDH1A3, WASF1, EPHB4, MYH10, PLK2, DCXR, YTHDF1, RAMP1, PLLP, FCHSD2, C7, DAPK1, CCR1, CEL, FABP4,
ETNPPL, RPS5, COL21A1, CCNB1, LYZ, UPK1B, TCN1, CDK14, CXCL12, CILP, TMEM47, CD164, GOLGA8H, SH3BGRL, RGS4, MEF2C, ELP1, IL6ST, MTERF3, ACTA2, TSC22D2, GSTA4, CEP15, GNPTAB, CDH5,
MPDZ, HCLS1, MDFIC, APOD, COLEC12, LMO3, AOX1, LAMA3, CMTR1, F5, ANP32E, MNAT1, IFRD2, SELENOW, FGG, H2AZ2, TCFL5, CP, MCUB, HOPX, C6, CCDC85B, ADAMTS5, PPM1D, ALDH9A1,
ALAD, MSMO1, MEOX2, POLE2, PGC, HTR2B, PIPOX, PCSK1N, OGN, F3, KRT17, VWF, MPZL2, PLEK, ANOS1, DEPP1, BATF3, ASCL1, ICAM2, FLRT2, GMDS, NINJ2, ECM1, EVL, HSF2,
FAM8A1, DIMT1, HSD11B1, NPY, CREBL2, ENTPD3, PJA2, APPBP2, SAMD4A, EPYC, AKAP12, FUCA1, KCNMB1, SKAP2, IL33, PRODH, ARMCX1, AQP5, KLHDC3, PPP1R3C, RGL1, C5orf15, PEX11B, THY1, B3GNT1,
CPQ, IDO1, DACT1, RNF144A, ALPL, TNFSF4, P4HA1, TRIM22, OAZ2, COL10A1, MLH3, TNFSF10, ZNF267, PITPNC1, FOLR2, KLHL2, ZFR, GABARAPL1, ATP6V1A, CLEC2B, ISCA1, PDZD2, CAPN6, COL4A2, GHR

Decreased expression (248):
OLFM4, TFPI2, HSPA1A, SLC26A3, SLC26A2, FABP1, ASS1, CLC, SIRT3, MS4A3, KRT81, GPA33, CPA3, CHD7, LEF1, KRT18, CLCA1, KRT20, CHKB, ZG16, ANKRD11, NR4A2, UBE2J1, POU2AF1, TPSAB1,
XIC, PCNA, CDH17, LTF, ELANE, CEACAM7, MPO, S100A10, ADM, CHAC1, AKR1B10, NECTIN3, DEFA4, JCHAIN, FCGBP, MEP1A, SLC38A1, DEFB1, JAG1, CHGB, AMOTL2, SLC7A5, UGT2B17, EXPH5, ANKRD10,
ETS1, LEFTY1, ATF3, CLIC5, LCN2, ZNF395, PUF60, MID1, SCGB1D2, TALDO1, EPHX2, PRTN3, TTC39A, SLC25A46, MS4A12, MUC2, PCK1, LRRC19, BEX3, TCEAL9, SI, CD9, CTSG, DACH1, BPI,
GNAS, PLEKHM1, MAGEA1, CA2, CXADR, QPCT, CEACAM8, SATB2, GOLIM4, GABRE, BRD4, MAGEA3, SPINK4, DEFA5, AZU1, TSEN2, HSD11B2, PGGHG, ID1, DCT, DDX10, DEFA6, CA4, EGR1, KRT1,
HBD, EIF5B, ID3, H2BC12, BMP2, MATN2, GGH, ASNS, RIN2, SLC7A1, UCP2, ANXA3, H1-2, ZNF195, BID, RELB, CEACAM1, POF1B, CWH43, DSP, SCGB2A1, GARS1, CEMIP, SLC7A11, DHRS7,
PEG10, USP47, RAB5IF, TRPA1, MAEA, KLF6, TXNDC9, DHRS11, EXT1, LTB, PSAT1, CLDN3, SLC3A1, NVL, CLCA4, ARG1, UGT8, TRIB3, TMEM158, ATP2A3, ALOX5, CHP2, CRYAB, ARHGEF7, GOLM1,
KBTBD11, EIF6, CA12, FGFR1, FAM171A1, RUBCNL, NOX1, ANP32B, SPINK5, PTCH1, GCG, DNMBP, MMP3, CST7, ZFP36, CAB39, ORC1, TYMS, SLC35A3, SLC75A1, PAPSS1, KRT8, TPRKB, UBE3C, PANK2,
MZB1, PRG2, PCBP2, CHD4, LAMB1, STC1, CTNNAL1, TESK1, ITM2C, H2BC5, MT1F, RTN4, PERP, DMAC2L, ATP1B3, CDHR1, PITX3, COG2, PTPRCAP, DSG1, CLU, GUCY2C, TRAF5, SSX1, IL1R1,
RBCK1, PSMF1, BDNF, FERMT1, CXCL8, LORICRIN, UCHL1, TMEM131, TDP2, APOBEC3B, PARD3, CFTR, ATP10B, ADD3, CPD, CTSZ, CYTL1, GSR, CALML4, SCAND1, ZNF43, FGFR3, TERF2, CRIP1, HMGCS2,
TNFRSF17, CD151, ERVMER34-1, MGAM, CKAP4, CDS2, DSC1, NIT1, CCNA2, PLCB4, MXD4, MT1G, DHDDS, LGALS4, ZMYND8, MLXIP, PFKFB3, RIC8A, DENND1B, ARNT2, CCDC6, MTARC1, PSMD14

Link: https://ncbi.nlm.nih.gov/gene/3948
